Organism: Homo sapiens
Source: Harmonizome dataset LINCS L1000 CMAP Signatures of Differentially Expressed Genes for Small Molecules
Set type: small molecule perturbation
Association: gene-small molecule associations by differential expression of gene following small molecule perturbation
Measurement: gene expression by L1000 assay

Increased expression (88):
- 1060P11.3
- ADA2 (adenosine deaminase 2)
- ADD3 (adducin 3)
- AEBP1 (AE binding protein 1)
- ALDOB (aldolase, fructose-bisphosphate B)
- ALOX5 (arachidonate 5-lipoxygenase)
- ANXA1 (annexin A1)
- AP3S1 (adaptor related protein complex 3 subunit sigma 1)
- AQP9 (aquaporin 9)
- ASNS (asparagine synthetase (glutamine-hydrolyzing))
- BLNK (B cell linker)
- BSG (basigin (Ok blood group))
- CAV1 (caveolin 1)
- CCND2 (cyclin D2)
- CD163 (CD163 molecule)
- CD1E (CD1e molecule)
- CD24 (CD24 molecule)
- CFB (complement factor B)
- CFD (complement factor D)
- CFH (complement factor H)
- CTSB (cathepsin B)
- CXCL2 (C-X-C motif chemokine ligand 2)
- CYBB (cytochrome b-245 beta chain)
- DCN (decorin)
- DDIT4 (DNA damage inducible transcript 4)
- DHCR24 (24-dehydrocholesterol reductase)
- DPYD (dihydropyrimidine dehydrogenase)
- DUSP1 (dual specificity phosphatase 1)
- EFEMP1 (EGF-like fibulin extracellular matrix protein 1)
- EGR1 (early growth response 1)
- EIF2S3 (eukaryotic translation initiation factor 2 subunit gamma)
- EIF5A (eukaryotic translation initiation factor 5A)
- EMP1 (epithelial membrane protein 1)
- F11R (F11 receptor)
- F3 (coagulation factor III, tissue factor)
- FPR1 (formyl peptide receptor 1)
- GADD45B (growth arrest and DNA damage inducible beta)
- GLUL (glutamate-ammonia ligase)
- GPM6A (glycoprotein M6A)
- GPM6B (glycoprotein M6B)
- GUK1 (guanylate kinase 1)
- H2BC5 (H2B clustered histone 5)
- HES1 (hes family bHLH transcription factor 1)
- HGF (hepatocyte growth factor)
- HP (haptoglobin)
- ID1 (inhibitor of DNA binding 1)
- ID2 (inhibitor of DNA binding 2)
- IER3 (immediate early response 3)
- IFITM1 (interferon induced transmembrane protein 1)
- IFITM3 (interferon induced transmembrane protein 3)
- ITM2A (integral membrane protein 2A)
- KNG1 (kininogen 1)
- MAN1A1 (mannosidase alpha class 1A member 1)
- MARCO (macrophage receptor with collagenous structure)
- MME (membrane metalloendopeptidase)
- MOCS2 (molybdenum cofactor synthesis 2)
- MOXD1 (monooxygenase DBH like 1)
- MT1E (metallothionein 1E)
- MT1F (metallothionein 1F)
- MT1G (metallothionein 1G)
- MT1H (metallothionein 1H)
- MT1X (metallothionein 1X)
- NEBL (nebulette)
- NMRK1 (nicotinamide riboside kinase 1)
- NMU (neuromedin U)
- PLAU (plasminogen activator, urokinase)
- PRKAR2B (protein kinase cAMP-dependent type II regulatory subunit beta)
- REEP5 (receptor accessory protein 5)
- RIDA (reactive intermediate imine deaminase A)
- RUBCNL (rubicon like autophagy enhancer)
- S100A8 (S100 calcium binding protein A8)
- S100A9 (S100 calcium binding protein A9)
- SERPINA1 (serpin family A member 1)
- SERPINA3 (serpin family A member 3)
- SERPINF1 (serpin family F member 1)
- SORD (sorbitol dehydrogenase)
- STC1 (stanniocalcin 1)
- SULF1 (sulfatase 1)
- TF (transferrin)
- THBS2 (thrombospondin 2)
- TIMP1 (TIMP metallopeptidase inhibitor 1)
- TIMP3 (TIMP metallopeptidase inhibitor 3)
- TMEM158 (transmembrane protein 158)
- TMEM176B (transmembrane protein 176B)
- TNNC1 (troponin C1, slow skeletal and cardiac type)
- TXNIP (thioredoxin interacting protein)
- VTCN1 (V-set domain containing T cell activation inhibitor 1)
- YWHAE (tyrosine 3-monooxygenase/tryptophan 5-monooxygenase activation protein epsilon)

Decreased expression (146):
ABLIM1, ACBD3, ADNP, ADO, AKR1B10, AMD1, ARID4B, ARL6IP1, ATMIN, AURKA, BAG3, BLCAP, BRPF1, CANT1, CCNE1, CCNF, CDC25A, CDCA4, CDK13, CDK7, CDR2, CEBPA, CEBPZ, CENPF, CHERP,
CHSY1, CKS2, COA1, COIL, CSE1L, DDX21, DDX28, DNAJB1, DUSP14, DYRK1A, EIF2AK3, FAM30A, FASTKD5, FEM1B, FOSL1, FOXJ3, FOXN3, FOXO1, FOXO3, GABPB1, GGNBP2, GPATCH8, GREM1, GRWD1, GSDME,
GSPT2, GTF2E1, H2AX, HERPUD1, HOPX, HSPA1A, HSPA8, HSPB8, HSPH1, IGKC, IGKV1-5, IGKV4-1, IGL, IPO7, ISG20L2, IST1, JMJD6, KAT6A, KDM3A, KDM5B, KEAP1, KIAA0232, KPNA2, LAT2, LCMT2,
MAFF, MAP3K4, MAPK6, MARCKS, MED17, MSH6, NET1, NFE2L2, NFYA, NGDN, NKX3-1, NOL11, NRIP1, NUP153, NUP62, NUP98, PALB2, PLAGL2, POU2AF1, PPFIBP2, PPRC1, PROM1, PRP4K, PTRH2, RANBP2,
RAPGEF2, RBM12, RBM15, RIOX1, RLF, RNF111, RNF4, RNMT, SACS, SCAF8, SEC24B, SIRT1, SLC20A1, SLC5A3, SLC61A1, SMAD3, SMAD7, SMG8, SPINK2, STK17A, SUV39H1, TAF1D, TAF5, TASOR2, TBC1D4,
TEX10, TFB2M, TGFBR3, THUMPD1, TIPARP, TLE4, TMEM11, TNPO1, TSC22D2, TSPYL5, TUBB2A, TXLNA, WEE1, WIPF2, XBP1, YTHDF2, YTHDF3, ZBED5, ZCCHC2, ZNF146, ZNF318

Set: BRD-K53780220_N-((1H-benzo[d]imidazol-2-yl)methyl)-2-morpholino-9-(thiophen-3-yl)-9H-purin-6-amine_HEPG2_6.0_h_10.0_um
